# BRD-K70642949_GSK-2334470_HEPG2_24_h_1.11_um

Organism: Homo sapiens
Source: Harmonizome dataset LINCS L1000 CMAP Signatures of Differentially Expressed Genes for Small Molecules
Set type: small molecule perturbation
Association: gene-small molecule associations by differential expression of gene following small molecule perturbation
Measurement: gene expression by L1000 assay

Increased expression (55):
1060P11.3 ADGRF5 AGR2 AGTR1 AQP3 BMP7 CCN2 CEACAM5 CHGB COL4A5 CPVL CXCL14 CXCL8 CYBA DLC1 DNAJC12 DUSP6 ELK3 EPCAM ERG FOLR1 GUCY1A1 HERC5 HOPX HTATIP2
ICAM2 IL6ST ITGA6 KCNS3 LACTB2 LAMP5 LXN MARCKSL1 MAST4 ME1 MGLL MMP7 MYO6 NTS PLAT PPM1H PRKAR2B PROM1 QPCT RBP1 RGS1 SELL TBC1D4 TCIM TEX10
TFPI THBS1 TM4SF1 TRAF5 TSPAN13

Decreased expression (61):
- ADIRF (adipogenesis regulatory factor)
- AK4 (adenylate kinase 4)
- AP3S1 (adaptor related protein complex 3 subunit sigma 1)
- AZGP1 (alpha-2-glycoprotein 1, zinc-binding)
- BCL6 (BCL6 transcription repressor)
- BEX1 (brain expressed X-linked 1)
- BLNK (B cell linker)
- CA12 (carbonic anhydrase 12)
- CD24 (CD24 molecule)
- CDK14 (cyclin dependent kinase 14)
- CEP55 (centrosomal protein 55)
- CFH (complement factor H)
- COL6A1 (collagen type VI alpha 1 chain)
- COL8A2 (collagen type VIII alpha 2 chain)
- CPE (carboxypeptidase E)
- CRYBG1 (crystallin beta-gamma domain containing 1)
- CTBP2 (C-terminal binding protein 2)
- CXCL9 (C-X-C motif chemokine ligand 9)
- DHRS2 (dehydrogenase/reductase 2)
- DLK1 (delta like non-canonical Notch ligand 1)
- DPYD (dihydropyrimidine dehydrogenase)
- DPYSL3 (dihydropyrimidinase like 3)
- EIF4G1 (eukaryotic translation initiation factor 4 gamma 1)
- ETS1 (ETS proto-oncogene 1, transcription factor)
- GJA1 (gap junction protein alpha 1)
- GLUL (glutamate-ammonia ligase)
- HMGCS2 (3-hydroxy-3-methylglutaryl-CoA synthase 2)
- HSPA6 (heat shock protein family A (Hsp70) member 6)
- HTRA1 (HtrA serine peptidase 1)
- IGFBP2 (insulin like growth factor binding protein 2)
- IGFBP6 (insulin like growth factor binding protein 6)
- IPO13 (importin 13)
- JCHAIN (joining chain of multimeric IgA and IgM)
- KRT14 (keratin 14)
- KRT15 (keratin 15)
- KRT17 (keratin 17)
- MEIS2 (Meis homeobox 2)
- MKNK1 (MAPK interacting serine/threonine kinase 1)
- MMP2 (matrix metallopeptidase 2)
- NDRG1 (N-myc downstream regulated 1)
- NIT1 (nitrilase 1)
- NKX3-1 (NK3 homeobox 1)
- PMM2 (phosphomannomutase 2)
- SCGB1D2 (secretoglobin family 1D member 2)
- SCGB2A2 (secretoglobin family 2A member 2)
- SEMA3C (semaphorin 3C)
- SERPINA1 (serpin family A member 1)
- SHB (SH2 domain containing adaptor protein B)
- SKP2 (S-phase kinase associated protein 2)
- SLC6A8 (solute carrier family 6 member 8)
- SNX7 (sorting nexin 7)
- SRD5A1 (steroid 5 alpha-reductase 1)
- STAR (steroidogenic acute regulatory protein)
- STS (steroid sulfatase)
- TCF7L2 (transcription factor 7 like 2)
- TENT4A (terminal nucleotidyltransferase 4A)
- TM9SF3 (transmembrane 9 superfamily member 3)
- TMEM176B (transmembrane protein 176B)
- TYMP (thymidine phosphorylase)
- VDAC1 (voltage dependent anion channel 1)
- ZNF395 (zinc finger protein 395)
